CRCGN015_MCF10A.WT.HP_24H:G13
Homo sapiens, Harmonizome dataset Carcinogenome Chemical Perturbation Carcinogenicity Signatures

tanespimycin 10.0 um perturbation at 24 h in MCF10A.WT.HP (Carcinogenome)

Set type: small molecule perturbation
Association: gene-small molecule perturbation associations by differential expression of gene following small molecule perturbation
Measurement: gene expression by L1000 assay

Increased expression (1000):
HMOX1 FOXO4 P4HA2 ABHD4 NUCB2 DNAJB2 GOLGB1 TM9SF3 GRN NUDT9 GABARAP NCK2 LRP10 GCC2 SQSTM1 AGR2 MED23 PIK3R3 WIF1 HBA1 TMEM59 CNRIP1 PHF21A CALCOCO1 GABARAPL1
TM9SF2 ATP6AP1 LPGAT1 PRAF2 PTPN6 SKIC2 CCDC28A SYF2 DSG2 IGF2R INTS3 ORAI3 VAT1 GFPT1 PRCP UBQLN2 BAZ2B ARFIP2 GNAI2 USP9X CIRSR TRAK2 ERBB3 HDAC5 CLTC
ULK1 ST13 PROS1 QPRT PRSS23 PNRC1 MAP7 PDXDC1 VPS11 ABCC5 KLHL21 SH3BP5 RAP1GAP HSPA1B PHIP SARAF FAT1 VAV3 CTSA HSPA1A BSDC1 DDR1 PBXIP1 WHRN SMIM29
ST6GALNAC2 ITFG1 ARMCX3 GAK AP1G1 ATG14 ATG2A S100A4 MAGEH1 PINK1 UBE4B OS9 CDIPT CEBPA ABCB6 ECH1 KLHDC2 FBXW4 NANOS3 SLC2A10 SNX6 CALU TMEM94 ATP9A BAG6
ATG9A HDLBP TTC17 SPSB3 DNAJB4 TMUB2 SULT1A2 PHKA1 EMC3 ATG13 CLN3 MXD4 LMBR1L NPC1 PLCD1 RNF103 RGL2 HMG20B RETREG3 EGF MCOLN1 PLA2G4C YIPF3 LOC128125814 KDM5A
ANKZF1 WBP1L CADM1 SERINC1 IL2RB VWA5A DHX40 SFTPA2 FAM110D HS1BP3 WDTC1 FAM193A SERINC3 VPS35L BTN2A2 HOXA5 LMBRD1 UBE2H MLLT11 DECR1 ARID5B EP300 TGFBR3 MTCH1 GBA1
CDPF1 CUL7 NUMA1 GPR143 PXDC1 SCPEP1 DNAJB1 SYNRG TSPAN13 HEXA GHR NBR1 EIF3L OSBPL9 SLC35E2B FAXDC2 MINPP1 PIK3C2B UBE2Q1 FAM174B YPEL5 FAM114A1 PERP CNPY3 LGMN
IGF1R WIPI2 MYL6B GARRE1 ZNF292 STX5 ERCC3 SSR4 HERC1 BNIP3L PPME1 FXR1 GATA3 EFEMP2 MFGE8 TSPYL2 UBXN6 ACTMAP MAN2B1 HSPA8 GLB1 PIK3C2A RETREG2 TRIP12 RB1CC1
ANKMY2 OSBPL2 HSPB1 PDCD4 PSG2 GSTZ1 MBTPS1 STAT2 KLHL24 ELF5 CD5L CCPG1 COPG1 NUPR1 COL2A1 DDOST RABEP2 SCCPDH TSC1 GOLGA4 MARF1 IGFALS MYLIP ABCA5 LAMP1
ZNF384 CRELD1 FAM53C PTOV1 GPX4 MAGED2 PNPLA2 LOC122526780 GCC1 APOD FDXR TCF15 PLOD1 MYO5A HECTD4 RRAGC CTSF NCSTN OFD1 PPP1R11 ING4 LRRC41 HSPB8 ITGAV TP53BP1
MYLK PLA1A APH1B LITAF FAM8A1 ADGRG6 GOLPH3L PNKP MAGED1 BCORL1 ESYT1 ARID4B PCBP3 ITGAL KEAP1 VPS39 REPS2 YTHDC1 HMGCL TBC1D15 IGBP1 PRKCSH MMAB ATG2B NAV2
PIR PDLIM1 UNC50 BPTF SPAG7 PUM1 PAMR1 IL21R HSP90B1 CTSV COL21A1 UBFD1 MBD5 CACFD1 COPB1 JAM3 VPS52 UBE2L6 EIF2AK3 SATB1 WIPI1 PLXND1 PHF1 PIGG PDK2
WFS1 SYNE2 HECTD3 KCNK1 INPPL1 PLEKHM2 MYO7A AGBL5 WSCD1 TAX1BP1 NDEL1 UFM1 DMTN P3H1 ABCG1 DNASE2 BRAF FIG4 TRPV4 COPB2 OSER1 HEXB TBC1D19 GIGYF2 LAMP2
YIPF6 MKLN1 WDR26 NLRX1 GNL1 DENND4C PACSIN3 FRYL NFE2L1 GNS MYO6 PRKRIP1 ZSWIM8 ARHGAP17 CLK3 YIPF1 ZNF446 STIMATE RALGDS DDX42 CRIPT RIOK3 ATP6V1E1 PLA2G15 BEST1
ARMCX5-GPRASP2 USP11 GDPD5 UBXN7 MFSD6 SLC2A1 GZMM MARK4 B4GALT4 STIM1 UFC1 MAP1LC3B TRIM62 FABP3 ZNF12 GPRC5C FBLN2 ACBD3 COL9A2 DENND2D ATF7IP2 ASB8 ASCL1 N4BP2L1 P4HA1
CNNM2 TMBIM6 CDKN1B TIMP2 LAPTM4A PHF3 PSG7 SEC62 RCN1 CAPN6 TBC1D3G CHD4 SEC24B LMAN2L SHC2 MNX1 NUP133 UCP2 CASP9 CD96 SIL1 TMEM212 UGGT1 USO1 MAN2B2
VIPAS39 PHKB SEC24A HGSNAT PPT2 HELZ TMCC2 PCM1 LCAT DNAJC3 ATP6V0C TCF25 SNCA LMF2 MPPE1 RAB13 TFAP2C PLCB4 DKK3 TERF2IP CCNG2 PLA2G6 SOX10 CDC50A IST1
SEMA3G CALCOCO2 ZAP70 ISCU GNE VPS8 CDK18 ERMAP ARID5A B4GAT1 FBRS SSH3 CETP SETD5 SNAP25 FUZ ZNF212 ITM2B CLSTN3 DAB2 GPRC5B INO80B HSD17B14 PSG4 FAM13B
MKRN1 WDR33 DCAF6 DDB2 H2BC21 SIRT2 KEL CLCN3 EFHC1 FAM117A PLPP1 ZNF358 DAZAP2 SLC9A5 PLIN2 RNF5 EPHX1 ZNF638 HMGN3 ERP29 NGFR BECN1 VPS41 CTDSP2 CCL21
AVPI1 CCDC92 KDM6B GPR137B CRAT ZKSCAN4 FURIN GRIP2 CNPY4 PSMB4 CDKN1C CDKN2B ITGB3 CLSTN1 TBC1D2B WBP2 MAP2K5 CDK19 AKAP17A RAB17 ERBB2 CEP162 ERO1B ABCB7 TMEM45A
TCF7 POMT1 EIF4B SEC31A PIGV NFKBIL1 OVOL2 GALNS RGPD8 EEIG1 P2RX4 USP48 ZNF536 KCNJ2 AHSP USP47 COLGALT2 CNPPD1 SMR3B CCS ERCC5 EGFL7 DOK2 SLC4A1 GRAP2
RAB5B OSBP KDM5B CLDN5 FMR1 ITIH5 APOL2 NR3C1 ARHGEF12 BPGM ENTPD2 HECA CCL14 MCOLN3 CHD8 PAIP2B ROPN1B SF3B2 ZBP1 MYL6 EXOC3 TNKS2 DCAF11 TSG101 WIPF2
SRPK3 CANT1 ALX1 TULP4 HBP1 CYB5R2 PHF8 SIM1 ROM1 NXF2B RIPPLY3 SEMA6C TESK2 RNF13 AP5Z1 CLU DDB1 EIF2AK1 C2CD3 SASH1 COL4A4 MVB12B PRKCD STXBP2 HHAT
FASLG KTN1 AACS RAB15 RAB8B PADI2 CRYAB STAMBP CD160 UAP1L1 TNFSF9 HEXIM1 CLCN7 AKAP9 YIPF2 SLC1A4 HERC2 EFCAB14 APOL1 LEP CCNG1 CARMIL1 LRRC1 ZC3H7A ACADSB
QPCT BBX PGAP6 KLHDC10 CBFA2T2 SRP14 PLEKHS1 NOP53 SPAG4 ART4 ACAP1 KCNJ10 MLYCD SDCBP CYP39A1 ENTPD7 NLRP4 NADSYN1 GTF3C3 SEL1L DNASE1L3 CASZ1 SECISBP2L SLC35A2 EFNA1
HINFP ZNF133 MAGEA10 LETMD1 INPP5K CROT UBXN1 MEGF8 CANX KIF16B ZMIZ1 INSL4 TEAD3 CCL22 AFTPH BRF2 IRF6 POLD4 PIEZO2 GABARAPL2 CHST1 SLC11A2 AAMP HAGH MEF2D
DYRK1B MOSPD2 VPS9D1 PCDHA10 SACM1L SMARCC2 ZMAT3 ZNF394 KDM3A CEL DNAJC4 TLE3 RDH16 NUCB1 SSR2 MGST3 GLRB TLX1 LNX1 BRD2 TMEM131 PGPEP1 SH2D1A MKNK2 UBN1
GPR107 SLC35A3 TCTN1 CHMP5 PLEKHO2 SLC35F5 KIAA0513 DENND2A GYPB PTPN7 MANBA SUN2 KIAA0319L ECE1 HERPUD1 SUCO EMID1 GDF5 NNT H3-3A PIGQ P4HB OGDHL ACKR3 PNKD
MITF ACKR5 RETREG1 MYOG IDUA CYTH2 TSPAN31 CASP7 PIP5K1C HMX1 HSPA6 SLC27A3 RLF KIF3B TAPBPL FOCAD SRP54 UBXN4 ZC2HC1C ACADVL UFL1 DKKL1 ADGRD2 KDM4A SEMA3F
MOCS1 GABRP OPTN SOD3 SLC6A4 HSPB3 MARCHF8 CYP4F12 BTN3A1 NMRK1 PKNOX2 ARID3A SLC16A4 S100B RNF167 IFT20 DYNLRB1 NOMO3 SEC14L4 ARAP1 NKX2-8 SUPT5H LOC124907837 YY1AP1 HCFC1R1
PTPRM LDAF1 WDR83OS KATNIP CHPF2 DNAJB9 TMEM87A SMG6 SEC14L5 TMEM184B COL7A1 MINDY1 SIX6 NCALD CRYBB1 SPACA9 JMJD6 TSKU TMEM184C GTF3C1 COL11A2 WHR1 CORT EIF4A2 TRAT1
NONO NISCH LMF1 SETD1A APLP1 PI4K2A ELSPBP1 CLEC4M DST ATOSB ST3GAL5 COPZ2 TNRC6B GPKOW TUG1 OSTM1 KAT2B PHTF1 PFKFB4 TCN1 SP140 CORO1B PIGT RAB1B CATSPERH
TWIST1 MACO1 PCYOX1 CYB5R1 TSGA10 ZNF84 RPS27L TRPC4AP RBM5 WWP2 PPFIBP2 SRD5A2 NAGK SLC30A3 ELAPOR1 SDC3 NCOA1 PKIG ACD RCE1 BBS1 RING1 PPP1R16B CTF1 CUTA
USP8 ACAA1 PLEKHF1 C6orf89 SMUG1 PHKG2 GORASP2 IGSF3 RRAGD MAP1LC3C TBC1D17 WIPF1 TMED3 LDB2 GPATCH2L TMEM134 GSDMB ARFGEF1 NOTCH1 A4GALT NPTXR CREBBP DCAF8 UST NDRG1
GOLGA3 CXCL2 DYNC1LI2 ALAS2 RWDD2A TUBG2 TBX3 MBNL2 OPRPN MPG CCN3 CTSL LYRM9 SEC13 IP6K1 TNXB TMEM144 RND3 TUFT1 ZFHX3 ATP6AP2 CTC1 GPBP1L1 GBE1 GABRB3
ZNF286A SLC5A3 PLA2G3 STX8 PIWIL1 THUMPD1 RAB26 CXCR6 DNAH7 MIA ITPR2 IGSF1 EPHB1 HTR6 BTG1 HAO2 NINL MANSC1 WDR59 LCMT1 TSC2 TSPY2 TMEM127 COG4 PCBP2
PLXNB2 CD7 ARMCX6 TRPV5 VPS54 LY75-CD302 PPM1H TACR1 AFF1 RENBP TIE1 GM2A CSTPP1 RNF122 MMADHC LLGL2 PABPC1 RAB3IL1 LAMTOR3 FNDC3B PSMD4 ZNHIT1 RNMT GALNT15 SLCO1A2
DNAJA4 APBB1 SYT17 DNAI1 CYFIP2 ZCCHC2 FAM3A PBX1 HUNK LOC114841035 LAX1 GULP1 DYSF ATP2C1 NSG2 SCN1B CDR2L PDIA3 ACAD10 SNAPC2 EDDM3A MUC7 PSG3 LPO TMEM254
MYCL B3GAT1 NPHS1 CPB1 DDRGK1 IFT70A TMEM50A CYB5R3 SEMA6A MAP3K12 ARHGEF10L SLAMF1 MLLT3 HIF3A DNAI4 VPS51 SSUH2 LY9 PIK3C2G VPS13C RAB30 LALBA ARHGEF17 BLVRA ENTPD1
IDH1 IRF7 PROM1 INSR JHY EGFL6 CYP27A1 INHA TRAM1 FLT4 SEMA5A LPAR4 CHST12 UBR2 SDF4 PEAK1 GYPE RAB11FIP3 ZER1 NGF GALC TTLL10 ZNF862 TAGLN LARP6

Decreased expression (1000):
TMEM109, RPIA, RUVBL1, FABP5, CYCS, MYC, TSEN2, MSN, CDC45, SLC5A6, C1QBP, POLE2, MRPL12, NOP16, CD320, EBNA1BP2, PDSS1, MRTO4, NUP93, TIMM9, ABCE1, BYSL, PPRC1, PAFAH1B3, PSMG1,
ELOVL6, RRS1, MCM3, BCS1L, DPH2, NPM3, DDIT4, CCDC86, POLR1G, PCNA, SLC25A32, PUS1, ACOD1, NME1, PUS7, CCND3, PAK1IP1, ENOPH1, TIPIN, G3BP1, SPRY4, FAM216A, NOLC1, SRMS, MTERF3,
PWP2, ENTR1, MYBL2, ISOC1, WDR43, SIGMAR1, NXT1, BOP1, IPO4, CISD1, DKC1, GART, MRPS17, TWNK, TIMM23, DUSP6, RABEPK, OIP5, NAT10, DCK, IER3, EZH2, PSME3, TRMT61B, GEMIN4,
MTFR1, POLR2I, PA2G4, RIOX2, WDR77, LOC128966622, MCM10, UCHL5, CDCA4, PLEKHJ1, MIS18A, POLG2, CAB39, GINS2, SLC35F2, EEF1E1, OGFOD1, ACOT9, GFOD1, PRPF4, EXOSC5, CENPX, FASTKD3, PRMT5, MRPL35,
NOP56, DCTPP1, NHP2, INPP4B, CBR1, MAT2A, DNTTIP2, AIMP2, MAK16, FXN, POLR2K, FEN1, SUV39H1, PGAM4, PPY, HAUS7, ACYP1, NDUFAF4, MRPL3, AARSD1, CFAP298, WDR12, PFAS, MCMBP, RFC2,
AURKB, BCCIP, XPNPEP1, GRPEL1, RSU1, THUMPD2, POLE3, GADD45GIP1, TOMM40, FOSL1, CDC6, MRPL16, GLRX2, GTF2A2, LSM6, TRIP13, UBE2N, MRGBP, CUTC, PRMT1, DNM1, PARP2, EREG, MRPL58, MCM6,
ETV4, TRAPPC4, MRPS7, MYCBP, NOL11, RRP15, NUP85, EIF2S1, HNRNPAB, PPM1G, IFRD2, NDUFAF1, RRP9, POGK, NPR2, PYCR1, PUM3, RIOX1, FKBP5, QTRT2, NDUFB6, ZNF274, RPP40, SDHAF3, NAA15,
VRK1, PAXIP1, EIF4E, IL4R, DNA2, NIP7, AUNIP, PYDC1, METTL1, AK8, TAF9, OXLD1, DPM2, CRLF3, TUBG1, TTC4, TTC27, PDCD5, LBHD1, MTRR, GAR1, GTPBP3, DSN1, LBR, HSD17B10,
PPA1, PRR7, IRAK1, MRPL15, CEP83, LSM7, DAZAP1, PHC2, SNRNP40, MRPL39, CTPS1, NLE1, DSCC1, PSME2, PFN1, RRP7A, NDC1, MECR, GNL3, MCM5, EIF2B3, BRIX1, TMA16, DCTD, TIMM8A,
LCMT2, WDR3, CDC25A, RRP1B, TRAP1, NOC3L, TMEM126B, PARP1, GINS1, DNMT1, UBE2G2, ADISSP, BZW2, MTPAP, EMP1, ABCF2, SRSF2, PRMT3, COASY, CLPP, FJX1, IMPDH1, EXOSC8, INTS12, WDR74,
CDK4, URB2, RFC4, MCUB, DNPH1, RFC3, ATP5MC1, FTSJ1, STMN1, GPD1L, GCSH, PYCR3, DUSP4, PMS1, MTHFD1, TK1, MAPKAPK5, NSMCE4A, MAD2L1, AGMAT, CETN3, GMFB, DNAJC9, POLR3K, PAICS,
TBCCD1, PFDN2, MCM4, POP5, AK2, SLC37A4, DTL, MRPS2, UPP1, RMI1, TARBP1, CLN6, SRSF3, SLIRP, NAE1, TOE1, YARS1, MPHOSPH6, PPARG, DTYMK, DLAT, SURF2, CDK2, TMEM147, MRPL42,
LMNB1, LRRC20, NFKBIA, PREB, SRSF7, ARHGDIA, ITGAE, COA4, CCT5, MRM2, MRPL4, BICD2, DHX35, PDF, EXOSC9, CDC7, SPPL2A, RUVBL2, NELFCD, EXOSC4, SNRPD2, EEF2KMT, HMGA2, ASNS, ZNF593,
CORO2B, POMK, DHFR, PDCD11, TAF1A, SLC39A4, NTAQ1, NLRP2B, PYGL, RPA3, NUP62, TIMM8B, MEMO1, MRPS16, DDX10, CCNA2, PRPF19, PNO1, ITPA, SYPL1, PSMC3IP, NFIL3, TXNDC9, EXOSC2, SLC25A10,
TRAPPC3, TMEM160, SNRPA1, USP39, LRFN4, F2RL1, DDX39A, CKLF-CMTM1, WDHD1, ASB13, DONSON, DBF4, NOP2, TIPARP, MRPS31, ABT1, DHODH, SMYD2, TAF4B, SEH1L, NAA10, SMYD5, ADSL, ZNF22, TRIB3,
TNFRSF12A, TMX1, ERCC2, RAN, PSTPIP2, E2F5, DDX56, RBFA, SETMAR, HAT1, UTP6, SRRD, CDT1, TOMM6, TIMM44, SMARCA4, EMG1, ERCC6L, MRPS34, ANXA7, HSPA14, AK6, BDH1, NOC4L, ALDOC,
RNPS1, GEMIN2, POLR2D, GATC, COMMD10, POLR2H, FAAP100, KIFBP, AGPAT5, JPT1, POLR1D, THOC7, ANXA3, RPUSD2, HEATR3, SAE1, SELENOT, MCM7, SDHB, ARHGDIB, RFWD3, SPOUT1, ASF1B, WDR4, AFG2B,
TIMM10, PLXDC2, PSRC1, ZWILCH, FBL, HMOX2, TMEM267, NARS2, MSTO1, ALDH1B1, PSMA3, DIMT1, MSMO1, ARHGAP22, GTF2E2, PTPN12, RXYLT1, RPL39L, AKAP12, LSM5, NME6, EIPR1, SLC20A1, ZNF551, METTL2A,
GEMIN6, PRPF31, POLA2, COA7, STX10, CSE1L, ACTR5, NUFIP1, TIMCC, ETV1, AP1AR, DUS1L, DUT, TIMM17A, CEBPG, TMEM38B, HADH, ZNF239, CDC20, VARS1, TFAM, RSAD1, COMMD8, TRA2B, AK4,
EXOC5, TFB2M, GTPBP4, ICAM3, CYREN, PALS2, PUF60, BID, LRRC40, LSM4, ZBTB24, TUBA3E, YWHAH, SSBP1, UMPS, EMC8, NUP54, POLR1F, LOC128966597, LINC02762, HNRNPF, TRMT11, HDHD5, TMPO, NUP107,
ANAPC10, VCPKMT, QTRT1, PRR3, CHAF1B, TCL1A, POLA1, PSMA4, POLR1E, LSM2, ANXA2, ACLY, RWDD2B, MAPKAPK3, BCAP29, ANP32A, CDK5RAP1, CSTF1, RFC5, TCERG1, EGR1, ZWINT, ERH, LIF, HSPBP1,
SQOR, RBL1, AP3M2, CDKN3, PAM16, GINS4, COQ2, USP1, TSC22D3, BZW1, VDAC3, CENPU, LIPT1, NUDT1, TTI1, NUSAP1, COLGALT1, POLD2, TCTA, RPS6KA4, TTLL12, NUTF2, PCDHB11, EHD4, FABP1,
SDAD1, NOL8, CCT6A, EML4, ISOC2, HLF, ADH5, INPP5F, FGFBP1, AASDHPPT, NUP42, MAPKAP1, POP7, NUDT3, TMEM185B, BRCA1, LRP8, MRPS10, MRPL46, ASL, MTG1, BSPRY, ACOT7, ACTR3B, AIDA,
RPRD1A, PLGRKT, TUBB6, SMAGP, PRELID3B, SPC25, NOAZFP, TIMM13, PLSCR1, APRT, RAP1GDS1, SNRPB, FERMT1, GTF2H4, COQ3, PRSS2, SMYD3, TUBB4B, IFITM3, IARS1, DHX9, TENM4, LRRC15, GFPT2, CCT2,
CIAPIN1, UQCRFS1, KLF2, SLC1A3, GMNN, SS18L2, MCTP1, YRDC, DCXR, SPRY2, F3, PAGR1, PRPS1L1, CHEK1, IMP4, SNRPF, MCL1, BIRC5, CAPN2, MIURF, OXA1L, MKKS, SLCO1B3, KRT81, SNRPA,
LOC124905557, THAP12, TIMM50, WDR41, POLR3G, SNRPG, ATAD2, DNAAF2, HGH1, JADE2, NUP37, FASTKD2, CDH4, ZNF587B, SUMF2, PPP1R14B, HEMK2, CILP, CHAF1A, ARMCX5, STOML2, SDHD, PTGS2, DDX28, CBLL1,
IMPA1, TBCB, NELFB, TOR4A, UTP14A, ATAD3A, LILRA2, ARIH2, SERPINE1, SUPT16H, ATP5PO, IPO9, DHRS11, CBFB, ELAVL1, ETV5, ACSL5, KIF15, RNASEH2A, IER2, ZPR1, HMGN4, FAH, SMN2, UBIAD1,
UNG, CNBP, PLAT, E2F1, UCHL3, PTGER2, SYNCRIP, CWF19L1, ACP6, DBR1, METTL8, SLC43A1, MRPL44, RGS4, SYK, NUP155, RFK, PPP1R8, SOX9, PES1, PSMB3, MCAT, GPN1, MAP3K14, U2SURP,
GTF3A, ZNF83, POLD1, VBP1, DFFB, DUS4L, SNRPB2, DPYD, NOC2L, SLC2A6, LYRM1, CSTA, TUBGCP4, GPN3, RIDA, PCYT2, TFDP1, CAAP1, ACTL6A, NUDT19, LYPLA1, SRD5A1, CCNF, SPON1, BCAT1,
SRSF6, KYAT1, GPS1, CLTB, RLIG1, SERPINB1, SRSF10, CDC23, PGRMC1, HAS2, SH3D19, CHST10, PSPH, GINS3, RAB28, LMO2, WDR82, PITPNC1, NEK3, DDX46, TRIB2, IPO5, ZNF783, TRAPPC13, DNMBP,
PPA2, SSR3, PHLDA2, TEX30, TTI2, TEAD4, GET3, CTNNAL1, TEFM, TUBGCP3, TDP1, DACT1, CMC2, ATG3, RPAIN, GALP, SRPK1, DCLRE1B, TUBA3C, AP1S1, CENPS-CORT, TCFL5, CLNS1A, TCOF1, COQ4,
IFIT5, UQCR10, SNU13, TMEM14A, ZNF35, COL10A1, RPL35, ANKRD27, HNRNPD, MAP3K5, SLC27A5, PHB1, WDR18, ARL4A, DHX30, STAC, UCK2, LDHD, CDK14, TMEM177, SRI, DDX1, HLA-DRB4, ZDHHC6, HEATR1,
SCML2, ZNF146, MAPK9, RGS19, PDCD2, MRS2, MRPS15, COX16, RPF1, LOC102724023, ITGA6, WDR76, FADD, B3GNT2, PTCD2, POGLUT1, GPR20, TARS1, P2RY2, NUP205, PTCD3, SINHCAF, E2F3, HMGN1, NEK4,
OGN, TEX10, NCLN, FN3KRP, FXYD5, FARSA, FLAD1, MPHOSPH9, MTAP, ACTN1, RNASEH1, ANP32E, PPIH, MRPL17, PBK, TMEM33, TRIM66, APEH, VDAC1, ZFP36L2, IFITM2, PALB2, ECM2, CDK5R1, NASP,
COL4A1, TRIM27, SUCLG2, OXSM, COG2, LIAS, MDFI, PPP2R1A, SSRP1, NDUFAF3, SMARCC1, KPNA3, ISG20L2, CALB2, GLRX3, MOGAT2, RNF126, MSH2, GUF1, PPM1F, YEATS4, THBS1, ATP5F1D, TMEM204, SNRPE,
NUDT6, PSMD12, CIAO2B, KAT2A, ITGB3BP, AGK, SEPHS1, DRAP1, DESI2, NAV3, PSMD11, NAMPT, ABHD10, CGREF1, SH2B3, TUBA1C, CEP170, SERPINB2, AP2S1, AIMP1, STEAP1, PSMB10, APOO, IL1A, TOMM70,
TRIM14, HMGB1, MRPL11, WWC1, PRKAA1, SF3A3, VASP, ZFP36, PRKDC, ELOC, CCT7, TFB1M, EMC6, ARMC1, GATAD2A, LRRC59, ITGA4, NCAPH, RAD51, OSGEPL1, NEIL3, CLOCK, CEBPZ, NFX1, TMX2,
PLPP6, ADO, METTL18, CASP8, EIF6, HNRNPDL, TMEM158, FANCE, TUBGCP5, TUBA1B, NUDT15, RRM2, NCS1, ORC5, HIGD1A, CCNJ, FKBP1A, CGRRF1, NT5DC2, TRIP10, AKAP11, NDUFS6, ABRAXAS2, COL13A1, CCDC59,
IDH3A, ZNF692, SIVA1, NOL7, ZNF43, PRKAG2, SUZ12, GLIPR1, NCBP2, MYO19, VCAN, RCC1, SOCS2, MRM3, SLC52A2, MTCH2, MRPS35, PLEK2, TEDC2, ADORA2B, SNRNP25, RPP38, GAP43, UTP20, THOP1,
UROS, PRRX1, ADAMTS3, GRSF1, WDCP, RECQL4, GLMN, PPP2R3C, MRPL37, NCAPD3, RPH3A, CAPN15, KARS1, TACC3, CBX3, MTA2, GADD45B, MAPK1IP1L, CDC123, UBE2M, ACY1, MAB21L2, CCN2, ALG8, SRSF1
